Set: NR1H2 knockdown 96h A549
Species: Homo sapiens
Database: Enrichr library L1000 Kinase and GPCR Perturbations
Set type: genes differentially expressed after knockdown, knockout, mutation or overexpression of the named gene
Resource: https://clue.io/

Up-regulated or higher (300):
GOLGB1, LOC100130741, TACR1, MAP2K7, RPL27, SCIN, OR7C1, DNAH9, TBX4, AGAP2, TONSL, FSCN2, GPR25, KCNJ5, LINC02249, MBL1P, HDLBP, NECAB3, MAGEB3, MGAT3, SKIC8, DGKG, ADAM15, GIPR, FAM106A,
HYAL4, ARMCX4, KNL1, RPS21, MYT1, PIN1P1, CRYBG2, MATK, BTG4, SNTB2, MATN4, PRDM9, NR2E3, MC3R, PRMT8, GRM7, ESR2, RPA4, CCDC22, SUZ12P1, MYH14, WSCD2, ZIC4, PLCH2, ETS1,
NECTIN2, FLII, PSG7, CFAP74, IL23A, PRKACG, THAP3, MTNR1A, ACTL7B, ZC3H7B, OR2H2, DDX51, NOS2, PDIA2, CEP152, PAOX, EVI5, LOC441204, GPR50, SYT12, UBR4, CCDC28B, SFI1, CHRNB3, NEU2,
GRIN2C, ZNF324, SSX3, ZNF205-AS1, HIGD1B, RPS10, CELF1, SPN, PIGQ, C5AR2, AKAP6, CACNB1, CNKSR2, PDX1, POFUT2, SHH, CPLX2, TULP1, EI24, CMKLR1, XRCC1, GOLGA2P5, RDH8, CABP5, SACK1E,
ASMTL-AS1, TRIO, ROS1, DTNB, LOC100130331, TGFB2, KLHL21, DCTN1, RTN1, PRPS1L1, TLE6, NECTIN1, LFNG, PLA2G2E, SDK2, CEP290, ADGRD2, PPARA, ATP2B3, CAMKK2, EEA1, CYC1, MRTFA, FLJ13224, MYL10,
AGRP, NT5M, NOS1, ADAMTS8, COL11A2, GFER, ZNF419, SLC13A2, SSX1, LOC729164, CT55, IFT54, IQCC, CKAP4, ESRRA, GSK3A, TMEM238L, MTOR, MYL9, SOD2, LOC100294145, HOXA3, MMP25, GRTP1, RPL7A,
CCDC40, IFNW1, RINT1, RPS4X, SLC12A4, HECW1, F2RL3, UCP1, MAGEC2, EFCAB6, DOK3, IBA57, GRK4, SERGEF, CNR1, CFAP43, PDGFB, DAGLA, CD22, NCLN, NTN3, CNGB1, PNO1, BTN2A3P, FN3K,
CSF2, MED18, LAMA1, PDZD7, PCYT1B, RNF40, RPL7, ATRX, CLOCK, KPNA6, FUBP1, RBL2, HDAC6, DOCK9, DNAJC28, RGS6, TPT1, KIR2DL5A, FAM182B, TTC21B, SH3BP1, PRKN, TMC7, MLST8, GABARAPL3,
CHRNE, NAA80, IMPG2, TXNIP, IL6, GNAT1, POU3F4, RPS2P45, SH2B1, ABCA4, GSTCD, XCR1, DRICH1, GRIK1, IGSF9B, ODF1, LOC647070, RXFP3, PICK1, CNOT4, CCT8L2, CAMK2B, SSTR5, HYDIN, POU6F1,
AMBRA1, CACNA1I, GPR12, PAX3, DDX4, PCDHA10, FKBP6, NOP14-AS1, ARMC9, MAPK11, CADPS, AFF2, RPS28, SLC6A11, FLJ11292, TTC38, GLP1R, GPR32, AAK1, HNF4A, ADAMTS7, AVPR2, SPTLC3, PDE1C, PDCD6,
SIGLEC8, KCNF1, RREB1, MYCNOS, PGK2, URB1, OTUD4, SLC49A3, TRBC2, PVT1, CYLC1, JPH2, TLR4, ZFP2, HUWE1, ZNF518A, QPCTL, DDR1-DT, SHBG, TMEM212, PNPLA2, FSTL4, TEX13A, RPS18, EIF5B,
TRIM33, ZNF205, SLC2A4, RPL9, GRIK2, GRIA4, FBXW10B, SIGLEC7, AGPAT4, DNAI1, MAPK4, NRL, GPR162, NUMB, CEBPE, TBX6, B4GALT7, MMP27, DCC, ENTPD2, RPS15, EFNA2, PRSS53, AGTR2, BBS1

Down-regulated or lower (300):
H2AC4 ADAM18 MAPK8IP1 ZNF613 TBC1D22B DDX47 H2AC14 H2BC11 MCPH1 PRODH2 MCMBP CBX5 SMG6 FCN2 FKRP ZNF276 MYC ADAM20 CSNK2B CBFB VPS26C PACSIN2 TUBA8 LONRF3 SP100
RAN CSN3 STAT2 CDC25C IPO8 S100A6 ZDHHC24 LCAT C8A MAP3K12 DPY19L4 DLGAP2 SYT5 TTI2 METTL13 DEDD YY2 GTF2H1 CDC5L GRIN2B RBBP9 FIRRM SNX4 SLC5A5 GDF15
SFT2D2 C10orf88 HMGB3P1 SAYSD1 GGA2 PRDM13 LILRP2 MTNAP1 KRT8P12 PXMP4 RXRB RAB3D RFXAP CACYBP TOP3A PAX9 TTC27 ZNF507 MRPS12 TAF6L ST8SIA2 HOXD13 CENPN ULBP1 H2AC13
RAPGEF1 IDH1 IL19 STMN1 CHRM4 GRK2 BRCC3 EHMT1 ULK4 BLVRA BAG6 ORC5 MASP1 H3C1 UBE2G1 TTTY14 FAM76A SLCO1B1 MET ASPSCR1 PPP2R5A NOL10 IQCB1 ZCCHC4 CYP2B6
TRPC7 NTN1 GPATCH4 UMPS CD81 MIA2 ARAP1 PRKY NOP2 GUCA1B CHAF1A FZD1 BIRC5 PCBD1 ABHD17B PLXNA2 SUV39H2 ARHGAP1 RECQL5 BCAN LECT2 GJA8 CTCF SMARCD1 CCKAR
SPINT3 USP15 PKD2L2 ZNF136 NEMP1 NUSAP1 RAPGEF3 MICU1 HMGB1 LRRC8E SPRING1 CRYBA4 KIR2DS1 RRAGB MOS OAZ3 OSGIN2 PSG11 MOCS3 PAIP2B BORA EHMT2 SESN1 ZFP36L1 ANTXR1
GINS3 TEX13B LRRN2 NAA16 WDR59 PHTF2 PHGDH CYP3A43 H2AP SDHA BMP10 TADA2A RASGRP2 XPO4 TMSB10 PACC1 SEC22A PLCB2 PON1 SLC22A2 TP63 DPYS GTF2A1 DAXX LIMD1
DONSON CLEC2D MAP3K10 CENPQ KPNA1 AFM ENSA CA5B CEP72 ZNF280A PATZ1 ENTPD7 RAD51 EEF1A2 GSTM1 RBM4B GLUD2 LPAL2 AKAP5 CDC40 STOML2 ACTB SDHB MADCAM1 HTR1A
CUEDC1 H1-5 CCNK IDI2-AS1 BPY2 WDR76 ZNF586 GLE1 KCNC4 MBD3 LRRC42 PAXBP1 LSM12 TAAR3P SHQ1 ZNF467 OTUD7B WRN UBA6 CDKAL1 MBTPS2 INTS15 SIRAL2 INTS7 ACADL
RFC4 OCLM ICMT RBM39 GRM8 CCT5 ZBTB14 KSR1 EXOG PCDHGA3 CHRNA5 ALG3 WNT6 NPTXR PRR3 AIRE PPP1R26 PRDX6 H4C1 ZNF337 PRMT2 RPN1 CWF19L1 DTX3 PDZRN3
CTSL KCNN1 MIF GDAP2 VAV1 SHMT1 BICDL1 AVL9 ABCB11 BMP8B RDH5 SEPHS1 ELK4 ABI2 TAOK2 BUB1 PIGC SETDB1 S100G KIFC1 GPR27 MPL SFSWAP ARSB MED20
STK38 N4BP2L1 PHEX H2BC6 PRIM2 COQ7 DARS2 RFPL2 HSPA12A NFYA PEX13 PRKCA HROB CRY2 WWOX SCGB2A1 TMPO USP47 FGF23 NPTX2 RAD54L2 ARMC6 TMCO1 EXOSC2 ABCD2
